# Dimethyl fumarate_AsPC-1

Organism: Homo sapiens
Source: Harmonizome dataset Tahoe Therapeutics Tahoe 100M Perturbation Atlas
Set type: drug perturbation
Association: gene-drug perturbation associations by differential expression of gene following drug perturbation
Measurement: gene expression by RNA-seq

Dimethyl fumarate perturbation in AsPC-1 cell line (Tahoe Therapeutics)

Increased expression (100):
SMURF1 LAMB3 FLNB EGFR DHRS9 LMO7 SLC35F3 CD55 F3 ITPRID2 MUC17 PSD3 NPSR1 KLK10 ITGA2 GPRC5A AHNAK DOCK5 FTH1 MAML2 VCAN RABGEF1 SACK1A GREB1L TXNIP
LAMA4 EZR SKAP2 DIAPH2 MCL1 DDX60L AKAP13 PRSS3 RASAL2 TRRAP ACTN4 LOC112694756 PDLIM5 HMGA2 MBOAT2 APLP2 UBE2H PDE4D PTPRR KIRREL1 KCNK1 RALGPS2 IGFBP3 MPRIP THSD4
RABGAP1L CD59 ARPC1A SLC38A2 FERMT1 INPP4B SLC2A1 COL17A1 LAMC2 SDC4 PITPNC1 GRB10 SRRM2 TMBIM1 MXD1 TM4SF1 PGK1 ATP2B4 TXNRD1 CALU RNF213 PARD3 KRT8 STK39 PRELID2
PDXDC1 LRRFIP1 HERC4 GBE1 SP100 FOXO1 FUT8 DIAPH1 GULP1 SEC31A ANXA11 SULF2 LPP OSMR DSPP YWHAZ KIAA0040 PPP3CA INPP5D RAPH1 PLEC BZW1 NFAT5 ZBTB20 TPM4

Decreased expression (100):
PTMA, LMTK2, NDRG1, ERRFI1, TMSB10, RPS2, RPS3, S100A10, NAMPT, HSP90B1, HNRNPU, RPS8, KMT2E, RPLP1, EIF1, TRA2A, NPM1, NAP1L1, RPL12, SPAG9, RPS12, RPL7, MATR3, RPL37A, RPS6,
ADAM17, ADAM9, EPCAM, RPS27A, RPLP2, RPS13, NUP58, RPS23, RPS29, FOSL1, KDM3A, HNRNPH1, RSRC2, GARS1, RPS27, BAIAP2L1, RNF145, S100A6, RPL26, RPL11, TOP1, PCBP2, FXR1, RPL34, RPL30,
ERO1A, RPL5, PDGFA, RPS25, TAF1D, PRRC2C, ARRDC3, HSPA5, IPO7, NCKAP1, QKI, RPS19, ZNF292, EIF3E, RPL9, PPP2R2A, RTN4, PNN, RPL32, ZNF706, RPL8, ARPC1B, SLC20A1, RPL35A, KTN1,
LUC7L3, CTNNB1, HSPH1, RPL31, RYBP, STAU1, HSPD1, RPS24, RPS21, WAC, PNISR, CHD1, HPCAL1, ARID4B, USP3, MYO6, EIF3H, HSP90AB1, PSMD14, UBR5, RBM25, MARCHF6, NOP58, SQSTM1, HNRNPA2B1
